Pentamidine (isethionate)_CHP-212
Homo sapiens, Harmonizome dataset Tahoe Therapeutics Tahoe 100M Perturbation Atlas

Pentamidine (isethionate) perturbation in CHP-212 cell line (Tahoe Therapeutics)

Set type: drug perturbation
Association: gene-drug perturbation associations by differential expression of gene following drug perturbation
Measurement: gene expression by RNA-seq

Increased expression (100):
AKAP12, NALF1, IGFBP3, GULP1, IGF2, MEF2A, RPS6, GBE1, HILPDA, RPL35A, CRH, RBMS3, PALM2AKAP2, PRKRIP1, SLC6A6, B3GALT1, CA12, SMAD9, PLEKHA5, DIAPH2, ST6GALNAC3, GPC5, TRIM24, ANTXR1, HIP1,
RPTOR, TOMM20, CNTN4, HMGA2, THSD4, TET2, ERRFI1, MXI1, B2M, IMMP2L, PIK3C3, RPL36, BICD1, BDP1, SOX4, LRFN5, PYGL, IGF2BP3, TRIO, CALD1, KDM2A, COL4A2, SCAF11, CDH2, FLT1,
CPNE8, LRRFIP1, LARS1, SLC25A3, DCAF7, BMPR2, ASPH, FER, IGFBP4, ASAP1, ZNF395, OXR1, ESF1, UBR5, UBA6, RPS14, GREM2, HAND2, SNX9, SEPTIN9, IGSF9B, DENND4A, IL1RAPL1, TANC2, USP34,
WDR41, TBL1X, SHPRH, SAMD5, MDGA2, RPS17, SF3B1, FNDC3B, RPS2, OSBPL1A, PCBP3, TRPA1, ZNF146, RAB6A, CHD7, PTPRD, YY1, YBX3, PAQR5, HNRNPR, RPL30, GSE1, SUMF1, MYO9A, OCIAD1

Decreased expression (100):
- DDX1 (DEAD-box helicase 1)
- VCL (vinculin)
- GAPDH (glyceraldehyde-3-phosphate dehydrogenase)
- TLE4 (TLE family member 4, transcriptional corepressor)
- ZSWIM6 (zinc finger SWIM-type containing 6)
- AHNAK (AHNAK nucleoprotein)
- LPIN1 (lipin 1)
- SYT1 (synaptotagmin 1)
- DSCAM (DS cell adhesion molecule)
- FMN1 (formin 1)
- UBC (ubiquitin C)
- VMP1 (vacuole membrane protein 1)
- DST (dystonin)
- HSP90AA1 (heat shock protein 90 alpha family class A member 1)
- THBS1 (thrombospondin 1)
- HSP90AB1 (heat shock protein 90 alpha family class B member 1)
- LGR5 (leucine rich repeat containing G protein-coupled receptor 5)
- ANXA2 (annexin A2)
- PCBP2 (poly(rC) binding protein 2)
- TOP2A (DNA topoisomerase II alpha)
- MED13 (mediator complex subunit 13)
- POTEF (POTE ankyrin domain family member F)
- VIM (vimentin)
- MYCN (MYCN proto-oncogene, bHLH transcription factor)
- TCF7L2 (transcription factor 7 like 2)
- NFAT5 (nuclear factor of activated T cells 5)
- KMT2C (lysine methyltransferase 2C)
- TPST1 (tyrosylprotein sulfotransferase 1)
- ADAR (adenosine deaminase RNA specific)
- SLIT2 (slit guidance ligand 2)
- HMGB2 (high mobility group box 2)
- RPS27A (ribosomal protein S27a)
- CTNNB1 (catenin beta 1)
- MEIS2 (Meis homeobox 2)
- SIK2 (salt inducible kinase 2)
- TRIB2 (tribbles pseudokinase 2)
- NUCKS1 (nuclear casein kinase and cyclin dependent kinase substrate 1)
- MED13L (mediator complex subunit 13L)
- P4HB (prolyl 4-hydroxylase subunit beta)
- GLG1 (golgi glycoprotein 1)
- CD55 (CD55 molecule (Cromer blood group))
- HNRNPA2B1 (heterogeneous nuclear ribonucleoprotein A2/B1)
- NCAM2 (neural cell adhesion molecule 2)
- AOPEP (aminopeptidase O (putative))
- ENAH (ENAH actin regulator)
- POLR2A (RNA polymerase II subunit A)
- NFIB (nuclear factor I B)
- TTC3 (tetratricopeptide repeat domain 3)
- ARID4B (AT-rich interaction domain 4B)
- PDE10A (phosphodiesterase 10A)
- NIPBL (NIPBL cohesin loading factor)
- RBM39 (RNA binding motif protein 39)
- SETD5 (SET domain containing 5)
- ZFC3H1 (zinc finger C3H1-type containing)
- NAMPT (nicotinamide phosphoribosyltransferase)
- STK38L (serine/threonine kinase 38 like)
- CANX (calnexin)
- ENO1 (enolase 1)
- FOXO3 (forkhead box O3)
- EEF2 (eukaryotic translation elongation factor 2)
- HIVEP2 (HIVEP zinc finger 2)
- HNRNPH1 (heterogeneous nuclear ribonucleoprotein H1)
- ATXN1 (ataxin 1)
- AMOTL1 (angiomotin like 1)
- EXT1 (exostosin glycosyltransferase 1)
- ARL6IP1 (ARL6 interacting reticulophagy regulator 1)
- ZFAND3 (zinc finger AN1-type containing 3)
- DYNC1H1 (dynein cytoplasmic 1 heavy chain 1)
- FERMT2 (FERM domain containing kindlin 2)
- LRBA (LPS responsive beige-like anchor protein)
- RNF213 (ring finger protein 213)
- SFPQ (splicing factor proline and glutamine rich)
- SRSF1 (serine and arginine rich splicing factor 1)
- KDM3A (lysine demethylase 3A)
- FHL2 (four and a half LIM domains 2)
- KAT6A (lysine acetyltransferase 6A)
- HSPA5 (heat shock protein family A (Hsp70) member 5)
- SSBP2 (single stranded DNA binding protein 2)
- LOC112694756 (uncharaterized LOC112694756)
- DYNC1LI2 (dynein cytoplasmic 1 light intermediate chain 2)
- ZC3H11A (zinc finger CCCH-type containing 11A)
- EEF1A1 (eukaryotic translation elongation factor 1 alpha 1)
- TOP1 (DNA topoisomerase I)
- MBNL2 (muscleblind like splicing regulator 2)
- SLC38A2 (solute carrier family 38 member 2)
- CD36 (CD36 molecule (CD36 blood group))
- DISP1 (dispatched RND transporter family member 1)
- NAA15 (N-alpha-acetyltransferase 15, NatA auxiliary subunit)
- PCNX1 (pecanex 1)
- TPT1 (tumor protein, translationally-controlled 1)
- NRG1 (neuregulin 1)
- HNRNPA1 (heterogeneous nuclear ribonucleoprotein A1)
- CENPF (centromere protein F)
- CLTC (clathrin heavy chain)
- TPM1 (tropomyosin 1)
- PPP1R12A (protein phosphatase 1 regulatory subunit 12A)
- CSNK1A1 (casein kinase 1 alpha 1)
- SYNPO2 (synaptopodin 2)
- PCDH9 (protocadherin 9)
- STAT1 (signal transducer and activator of transcription 1)
